CPC001 HCC515 24H-vinblastine sulfate-10.0
Homo sapiens, Enrichr library LINCS L1000 Chem Pert

Set type: genes differentially expressed after treatment with a drug or compound
Resource: https://clue.io/

Up-regulated or higher (80):
AAGAB, ABCA5, ABCA6, ADCY2, ADSL, ALOX5AP, ANKRD12, ARHGAP25, ARL2BP, ASAP2, ASPN, ATP6V0C, ATRAID, BCL7C, BCLAF1, BIN1, BIRC5, C9orf40, CACNA1I, CACNB1, CAPG, CARTPT, CCDC30, CCHCR1, CD81,
CDC14B, CDH6, CDK5RAP3, CENPS, CEP76, CES2, CFLAR, CHRDL1, COPS7B, COPZ1, COQ8A, CPD, CROCCP3, CTBP2, DMP1, DOCK6, DSG2, EDEM3, EI24, EIF2B3, EIF3A, ENDOU, EP300, ETS2, FAM149B1,
FTSJ1, HTR5A, IDUA, ITGA4, JAK2, KLK3, LINC00574, LINC03124, LMX1B, LRP2, LSM5, MEAK7, METTL16, NAXD, NPAT, NPM1, NPR1, NPRL3, PDK3, PNLIPRP2, POLD4, PPP1R14B, PRB1, RNMT, RPN1,
SH3BP5, TBC1D1, TJAP1, TM4SF1, VIPAS39

Down-regulated or lower (67):
AAK1, AASS, ADAMTS6, ADGRE3, AGO2, AKAP13, ANK1, ARHGAP15, ARID5B, ATP8B4, AURKA, B4GALT7, BRAP, BST1, C1D, CALCRL, CCND2, CDHR5, CDK10, CELA2B, CENPN, CHRNA5, CLEC16A, CNOT4, CREBBP,
DMAC2, DNAH6, DNTTIP2, DUSP3, ECEL1, EGFR, EHD1, EHD2, EID1, EIF4B, EPB41L1, EPB41L3, EPS15, FMO2, FOXM1, FZD2, GLRX, GPD2, GPX1, GSTZ1, GTF2H2B, GUCY1A2, HFE, IKBKE, ING4,
KDELR2, KRT8P12, LILRB3, LSR, NOLC1, NPY4R, PHC1, PYY, RRN3, SMNDC1, TANC2, TBKBP1, TNIP1, ZNF148, ZNF783, ZNF862, ZNHIT6
